Gene list: Altretamine_NCI-H2347
Species: Homo sapiens
Database: Harmonizome dataset Tahoe Therapeutics Tahoe 100M Perturbation Atlas
Description: Altretamine perturbation in NCI-H2347 cell line (Tahoe Therapeutics)
Set type: drug perturbation
Association: gene-drug perturbation associations by differential expression of gene following drug perturbation
Measurement: gene expression by RNA-seq

Increased expression (100):
NAMPT, FN1, TSC22D2, CCNL1, FNDC3B, CTNNB1, RNF145, FAM13A, NDRG1, TFG, FXR1, DHX15, ASPH, UBA6, ERO1A, MAP4K5, MAL2, USP3, MARCHF6, DYRK1A, DHX9, ADAM9, TBL1XR1, RYBP, HSP90AB1,
ANXA5, NCKAP1, ZNF292, GARS1, NUP58, SMG7, EEF2, MSMO1, PABPC1, MATR3, QKI, HNRNPA1, ARRDC3, PCBP2, BHLHE40, ECT2, PSMD14, TNIP1, PAPOLA, RBPJ, PTK2, ELL2, MIER1, HIF1A, RLF,
CPNE8, SSBP2, MYH9, RAD23B, CDK17, NFKB1, HSPA8, PPP2R2A, MEF2A, PTP4A2, CLIP4, HNRNPA2B1, NFKBIA, ATP13A3, EPS8, RYK, DCBLD2, TRA2B, CLINT1, YTHDC1, NPTN, EEF1A1, MSN, CDC73, CD83,
KDM1A, SPTBN1, GRB10, LRRC1, LRRFIP2, CD46, UBQLN1, NPM1, SREK1, NEK7, NFKBIZ, MTMR3, IRF6, SLMAP, CAPZA2, KDM6A, CNOT6L, RHEB, ITGB1, HNRNPDL, TXNRD1, OSBPL9, KMT2E, BTAF1, UGCG

Decreased expression (100):
- FTL (ferritin light chain)
- GAPDH (glyceraldehyde-3-phosphate dehydrogenase)
- TMSB10 (thymosin beta 10)
- PTMA (prothymosin alpha)
- ACTG1 (actin gamma 1)
- ITGA2 (integrin subunit alpha 2)
- EXT1 (exostosin glycosyltransferase 1)
- FBXO32 (F-box protein 32)
- RPL35A (ribosomal protein L35a)
- IFI27 (interferon alpha inducible protein 27)
- TPT1 (tumor protein, translationally-controlled 1)
- LAMB3 (laminin subunit beta 3)
- EIF1 (eukaryotic translation initiation factor 1)
- S100A6 (S100 calcium binding protein A6)
- RPLP1 (ribosomal protein lateral stalk subunit P1)
- RPL34 (ribosomal protein L34)
- SAMD4A (sterile alpha motif domain containing 4A)
- HSP90AA1 (heat shock protein 90 alpha family class A member 1)
- CSTB (cystatin B)
- IFI6 (interferon alpha inducible protein 6)
- ISG15 (ISG15 ubiquitin like modifier)
- SOX4 (SRY-box transcription factor 4)
- RPS8 (ribosomal protein S8)
- POTEF (POTE ankyrin domain family member F)
- ZSWIM6 (zinc finger SWIM-type containing 6)
- S100A10 (S100 calcium binding protein A10)
- LPP (LIM domain containing preferred translocation partner in lipoma)
- LIMCH1 (LIM and calponin homology domains 1)
- EFNA5 (ephrin A5)
- TPM4 (tropomyosin 4)
- IFITM3 (interferon induced transmembrane protein 3)
- YWHAZ (tyrosine 3-monooxygenase/tryptophan 5-monooxygenase activation protein zeta)
- TMSB4X (thymosin beta 4 X-linked)
- RPLP2 (ribosomal protein lateral stalk subunit P2)
- PARP14 (poly(ADP-ribose) polymerase family member 14)
- RAB11FIP1 (RAB11 family interacting protein 1)
- IGFBP3 (insulin like growth factor binding protein 3)
- HLA-B (major histocompatibility complex, class I, B)
- RPS29 (ribosomal protein S29)
- RPL23 (ribosomal protein L23)
- IFI16 (interferon gamma inducible protein 16)
- HLA-A (major histocompatibility complex, class I, A)
- RPS13 (ribosomal protein S13)
- WSB1 (WD repeat and SOCS box containing 1)
- RPS19 (ribosomal protein S19)
- RPS23 (ribosomal protein S23)
- RPS6 (ribosomal protein S6)
- IFITM1 (interferon induced transmembrane protein 1)
- RPL8 (ribosomal protein L8)
- AHNAK (AHNAK nucleoprotein)
- LMO7 (LIM domain 7)
- TM4SF1 (transmembrane 4 L six family member 1)
- VIM (vimentin)
- S100A9 (S100 calcium binding protein A9)
- MYO1E (myosin IE)
- KRT7 (keratin 7)
- MDK (midkine)
- BASP1 (brain abundant membrane attached signal protein 1)
- RPL37A (ribosomal protein L37a)
- ARHGAP5 (Rho GTPase activating protein 5)
- RPL9 (ribosomal protein L9)
- RPL19 (ribosomal protein L19)
- MT2A (metallothionein 2A)
- RPL30 (ribosomal protein L30)
- RPL37 (ribosomal protein L37)
- RPL12 (ribosomal protein L12)
- GNAS (GNAS complex locus)
- GOLGB1 (golgin B1)
- SH3KBP1 (SH3 domain containing kinase binding protein 1)
- RACK1 (receptor for activated C kinase 1)
- RPS27A (ribosomal protein S27a)
- VCL (vinculin)
- CCND1 (cyclin D1)
- RPS14 (ribosomal protein S14)
- LMNA (lamin A/C)
- RPL31 (ribosomal protein L31)
- RPL32 (ribosomal protein L32)
- COXFA4L3 (cytochrome c oxidase associated subunit FA4L3)
- UBE2H (ubiquitin conjugating enzyme E2 H)
- RPS24 (ribosomal protein S24)
- MAP1B (microtubule associated protein 1B)
- CALM1 (calmodulin 1)
- HSPB1 (heat shock protein family B (small) member 1)
- RPS25 (ribosomal protein S25)
- RAI14 (retinoic acid induced 14)
- RPS21 (ribosomal protein S21)
- ZBTB20 (zinc finger and BTB domain containing 20)
- RPS16 (ribosomal protein S16)
- RAB7A (RAB7A, member RAS oncogene family)
- SMURF1 (SMAD specific E3 ubiquitin protein ligase 1)
- RRBP1 (ribosome binding protein 1)
- P4HA1 (prolyl 4-hydroxylase subunit alpha 1)
- RPL15 (ribosomal protein L15)
- RPL11 (ribosomal protein L11)
- ENO1 (enolase 1)
- EPCAM (epithelial cell adhesion molecule)
- RPS27 (ribosomal protein S27)
- RNF213 (ring finger protein 213)
- IFIH1 (interferon induced with helicase C domain 1)
- FNIP1 (folliculin interacting protein 1)
